STAT1 (DataSet_03_256)
Homo sapiens, KnockTF

Method: differential expression after knockdown or knockout of a transcription factor or cofactor; direction is not given

Most changed genes, in the source's order (500):
AGR3, NELL2, RLN2, STAT1, FGF13, BLNK, IFI6, ASCL1, NCEH1, ANKRD36B, CHAC1, SNX8, H4C8, ZBTB6, SCUBE2, CLIC3, H4C5, DNM1, SLC7A11, CRYBA4, CALCR, SYBU, MNS1, LRFN5, POLQ,
S100A7, HPDL, PSENEN, H2AC8, TFF3, CHIC2, LMNB1, VAV3, TMEM45A, AKR1C3, MBOAT1, CMPK2, UGT2B15, ZNF880, TIPARP, ST6GALNAC2, MUCL1, ZNF683, CNOT12, RAMP3, ISL2, GPR143, FRAT1, H2BC17, YPEL3,
NFKBIZ, CXCR4, FHL1, LRP8, SOX2, IRF8, STC2, SERTAD3, AGR2, SNRNP40, PKIB, FLNA, H1-2, IFI27, SCARNA15, CAV1, TRIM23, DSCR8, FAAH2, ACTA1, PSAT1, IFI44, NUBPL, CRYBA2, KLHL4,
IGF1R, PRKAG3, ADAM2, KCNE4, H3C2, CYP11B2, DLST, TXNDC16, DGCR6L, P2RX5, FOXO4, PRPF39, RRAGB, ISX, RRS1, STRADB, SCUBE1, SASH1, OR14J1, MYBL2, APOD, MEIG1, RAB2B, CRISP3, CPE,
ATAD3C, ORC1, DNAJB14, TCF15, POM121, ACTR3BP2, PRSS16, ZNF57, GARS1, ANP32E, C9orf78, LYPD5, BMS1, GPAT3, RAVER1, H2BC21, GDPD1, C17orf67, MATCAP1, MAGEA10, HGC6.3, ZNF30, GUCY1B2, DDX55, MEGF9,
MYO5C, H1-1, KRT6A, FAIM, KCNJ11, IQCC, ZBTB41, YPEL2, TREML1, IFT88, ID2, RIN1, CACNA2D2, ATP8B2, VIT, PLA2G4F, SEMA3C, ID1, BST2, PCDH8, SLC16A6, UTP14A, OR3A3, CGREF1, CCDC117,
PLEKHH1, MAP1S, LIF, PCP4, DNAJB4, SLC22A13, PKD2, GIMAP2, ADAMTS1, THRB, TPK1, GDAP1, ART5, XDH, CNOT8, FAM20B, PUS7, SLC38A5, KRT33A, FABP5, RBP2, TMEM129, SETBP1, DNAJC17, SNAPC1,
MLLT11, ZKSCAN2, DPY19L2P4, LAMB1, PCK2, AOX1, XIRP1, GKN2, PUS1, DAB2, ZNF687, PSMB8, CSRP3, HS3ST3A1, LOC374443, FHIT, ARPC4, YARS1, H3C1, COL3A1, BNIP3L, ELAPOR1, BLMH, A1BG-AS1, PRPF8,
CDK2, OR10J1, COL16A1, NANP, MISO1, PRPS2, KLK11, CCNG2, PIP5KL1, SCO1, MELK, KLHL15, TMEM151A, FXYD2, QSER1, P3H4, WNT2B, BEX2, CDRT15, ADGRE1, ADIPOR1, BEND3, IL18, LOC100289473, HNRNPL,
FSCN1, GABARAPL2, HYAL3, SON, STT3A, LAMC1, STARD3NL, PHF2P1, UGT1A1, STAC, TFF1, SERPINI1, SDHAF4, PCDHGA4, ODF1, NGFR, C9orf40, TGIF2, SGK1, IRF9, ERBB4, BACE2, STX12, SH3BGRL, PRDX5,
GAST, ISLR2, PSMC3IP, KCNIP1, TCF19, TRIM16, LOC154761, SLCO1B3, MAP3K12, MYO1H, H2AC6, MDFI, FASTKD4, RNF43, RWDD2A, HERC2, SULF1, SLC7A5, BRAF, TTC33, H2AC14, GABBR2, NOP14, IPO4, CRIP3,
LRRC25, H2AC17, CCDC78, PGBDF, CRYGA, GPRC6A, FUT8, PPP1R13L, ADD3, YTHDF1, PALS2, ZNF628, KCTD21, CDC7, TLE2, CIMAP1D, PNRC2, EYA1, SAT1, ANKRA2, ASCC2, BYSL, NASP, GGT6, FILIP1L,
DYNLRB2, ZNF776, CTSE, PMM2, OR2B3, MYEOV, DNAJC14, EMILIN3, IGDCC4, NKAIN1, CEBPG, BBS12, IRX4, MOGAT1, STK39, SLIRP-OT1, LAD1, LRRTM1, SEPTIN1, ZNF556, CCDC86, ELOVL7, RSPH9, TIMP3, ALDH2,
TAF1D, RTN4RL1, RPS6KA3, LYAR, TMEM87B, ROM1, GPRIN3, UCN2, EAPP, TMC1, PDCD1, BIK, DNMT3B, TBX15, COMP, S100A4, NDST3, CFAP53, ADH1C, IFIT3, LDHAL6A, KRT75, DLG4, AKR7A2, C3orf70,
PPRC1, RBP7, ZNF780A, INSIG2, ALDH6A1, CST1, CA14, HCP5, TLCD3A, BFSP2, SEPSECS, ADGRD2, IFIT1, MACC1, POMZP3, MATCAP2, NGF, TUBB6, NUMB, CDR2L, LYSMD2, H4C4, GEMIN5, PCDHB16, SIRPD,
SOX18, FOS, SDR9C7, PCDHB12, CNPY4, ANO6, TACR3, VGF, VAMP4, ITPKA, CHCHD10, MTR, DHFR, FAM171A1, TTC7B, ADAM11, BMP4, PRSS53, TXNIP, PKIA, VAMP5, CHD1, PLA2G2E, CLEC14A, OTOR,
NR1D2, PEX13, ANXA3, MORN2, H3-3A, H2BC11, ERC2, NLRP8, TMEM150C, CTTNBP2, GALNTL6, CFAP57, ULBP1, MYO16, ARHGEF19, L2HGDH, ENPP7, P2RY6, ZYX, ARPC1A, RGS22, BRCC3, MYL5, MED15, PELP1,
A1BG, PEX11A, MYOG, MYOZ1, MRPL44, SCAMP1, SNX16, ERMAP, TUBB2A, GLRX, DHX33, MLEC, GPR84, NPC2, ABCG1, KIF18A, TGFB1I1, SLC25A32, C6, KRT33B, DONSON, DAPL1, FBLN5, TNFRSF11B, NCF2,
AMD1, ZNF618, VN1R4, TAF1A, ARHGEF6, RFTN1, LRRC47, ING2, TMOD2, CDH20, AMN1, LAMB3, PCDHGA3, TTC32, STYX, CBS, ADHFE1, FAM187B, MBTPS1, CYP4F11, FREM2, SMS, CDC42EP1, CPLX3, BRCA1,
HTT, H2BC4, CD33, POLR1G, MAP3K10, GHR, ZACN, JUND, RPL7L1, GGPS1, RABGEF1, SLC9A7, LOC339803, MIR646HG, GLT1D1, GOLM1, PLEKHF2, NETO2, SNAI3, EPRS1, ZFYVE1, ACRBP, NAB1, EPHX2, PRKCD
